# CRCGN017_MCF10A.TP53.M_24H:D13

Organism: Homo sapiens
Source: Harmonizome dataset Carcinogenome Chemical Perturbation Carcinogenicity Signatures
Set type: small molecule perturbation
Association: gene-small molecule perturbation associations by differential expression of gene following small molecule perturbation
Measurement: gene expression by L1000 assay

galangin with tcdd perturbation at 24 h in MCF10A.TP53.M (Carcinogenome)

Increased expression (38):
SNAP25, SLC37A4, GRB10, DUSP11, ABCC5, PDLIM1, KDM5D, HSD17B11, TRAPPC4, NSG2, EIF1AY, SCG3, DCUN1D4, EHHADH, DDX3Y, SYN1, GNAI1, ATP1A3, FBXO11, USP9Y, EVL, PGAP4, MYT1L, GALNT14, RPH3A,
RUNDC3B, LGR4, SYT1, AHR, EDEM1, DZIP1, LGI1, RBFOX1, GABRG2, ATP7B, CETN3, STMN2, SLC12A5

Decreased expression (22):
- HMG20B (high mobility group 20B)
- KRT14 (keratin 14)
- CD44 (CD44 molecule (IN blood group))
- PTK2 (protein tyrosine kinase 2)
- FPGS (folylpolyglutamate synthase)
- GDF15 (growth differentiation factor 15)
- SUPV3L1 (Suv3 like RNA helicase)
- MSN (moesin)
- TUBA4A (tubulin alpha 4a)
- ANXA2 (annexin A2)
- TKT (transketolase)
- UBA1 (ubiquitin like modifier activating enzyme 1)
- TIMM9 (translocase of inner mitochondrial membrane 9)
- KDM3A (lysine demethylase 3A)
- S100A7 (S100 calcium binding protein A7)
- CDKN1C (cyclin dependent kinase inhibitor 1C)
- PLP2 (proteolipid protein 2)
- ARFIP2 (ARF interacting protein 2)
- CLIC3 (CLIC family member 3)
- EEIG1 (estrogen-induced osteoclastogenesis regulator 1)
- EIF2S3 (eukaryotic translation initiation factor 2 subunit gamma)
- ZRSR2 (zinc finger CCCH-type, RNA binding motif and serine/arginine rich 2)
